# APOBEC3D

Organism: Homo sapiens
Source: Enrichr library LINCS L1000 CRISPR KO Consensus Sigs
Set type: genes differentially expressed after knockdown, knockout, mutation or overexpression of the named gene
Resource: https://maayanlab.cloud/sigcom-lincs/#/Download

Up-regulated or higher (245):
A2M, ACACA, ACP6, ACSL5, ACTG2, ADA2, ADGRA2, ADI1, ADO, ADORA2B, ALDH1A2, ALDH1A3, ALDH3A1, ALDH9A1, ALOX5, ALOX5AP, ANGEL2, ANXA6, ARHGAP6, ARL3, ATXN1, B4GAT1, BCHE, BHLHE40, BIRC5,
C7, CACNA2D2, CADPS2, CAPZB, CBR3, CCL20, CCL4, CCL5, CCNB2, CCR5, CD2, CD320, CD3D, CENPF, CETN2, CFI, CHRDL1, CKB, COG7, COL1A2, COL4A5, COL4A6, CPA3, CPOX, CREB3L1,
CSGALNACT1, CSTA, CYP1B1, CYP2A6, CYP4B1, DCXR, DDX3Y, DEGS1, DES, DET1, DIRAS3, DLGAP5, DLK1, DPYD, EIF1AY, EIF2AK1, ENC1, EPHB2, EYA1, F8, FBLN1, FCER1G, FCGBP, FCGR2C, FERMT1,
FGFR3, FKBP10, FKBP14, FLOT2, FXYD1, GATA2, GCLC, GNAL, GPD1L, GPM6A, GPM6B, GPR65, GPX2, GRB7, GSTA4, GSTT1, GYPC, GZMA, HADH, HBB, HLA-DPB1, HLA-DQA1, HMGB3, HS2ST1, ID1,
ID4, IDH2, IFITM1, IFITM2, IGF1, IGFBP2, IKBKE, IL27RA, IL2RB, IL2RG, IMPDH2, ITGAE, ITGAM, ITM2A, KANK2, KAT7, KCND3, KCNMB1, KDM5D, KIF15, KLRB1, KRT13, KRT15, LAMA4, LAPTM5,
LCN2, LCP2, LGALS1, LIG1, LMO4, LPAR6, LRP4, LSM7, LTA4H, LTBP1, LTF, MAN1C1, MAOA, MAP2K6, MGP, MMP12, MMP7, MOXD1, MPP1, MSMB, MYCL, MYH11, NBL1, NCAM1, NCAPD3,
NDRG3, NEFH, NELL2, NES, NFATC3, NIPSNAP1, NIPSNAP2, NR2F1, NR2F2, NUCKS1, OGN, OLFM1, OLFM4, PAMR1, PBX1, PCCA, PCP4, PCYOX1L, PDE4A, PDE4B, PDE4D, PGC, PGD, PGM1, PIMREG,
PKIA, PLAT, PLCB1, PPM1H, PRAME, PRDX2, PRF1, PRKCA, PRKCB, PRMT1, PRPF8, PRUNE1, PSRC1, PTCH1, PTN, PTPRN2, PTPRZ1, R3HDM2, RARRES1, RBP1, RCBTB2, RNASET2, RNF167, RPS4Y1, S100A8,
S100B, SASH3, SCGB1A1, SCNN1A, SDHAF3, SELENBP1, SEMA3C, SEMA4C, SERPINA1, SERPINF1, SETMAR, SFRP1, SIRT3, SKP2, SLC24A3, SLC25A11, SLC2A4RG, SLC4A1, SMARCA1, SMARCD2, SORBS1, SORD, SORL1, SPARC, SPOCK2,
SRGN, ST6GAL1, STEAP1, STEAP3, SUOX, TGM2, THYN1, TMEM100, TMEM35A, TMT1A, TMX4, TRMT5, TTC19, TTC3, WFDC2, WNT5A, WWTR1, XCL1, XPO7, ZFP36L1

Down-regulated or lower (240):
ABLIM1, ACKR3, ACTN4, ADIRF, ADM, AIM2, ALCAM, ALDH8A1, ALDOB, AMDHD2, AMIGO2, AMOTL2, APOLD1, AREG, ARHGAP29, ASS1, ATF3, ATP6V1C1, AZGP1, BEX4, BICC1, BMP2, CA2, CCN1, CCN2,
CCN3, CCNE2, CCNG2, CCNL1, CD2AP, CD55, CDKN1A, CDV3, CGA, CHAC1, CHORDC1, CKS2, CLEC2B, CLIC5, CLU, COL10A1, COMP, CRIP1, CRYAB, CTSA, CTSD, CTSV, CXCL10, CXCL11, CXCL14,
CXCL9, CYB5A, CYB5R2, DDX21, DDX3X, DEPP1, DLC1, DNAJA3, DNAJB2, DNAJC6, DOCK9, DPP4, DRAM1, DUSP5, EGR1, EIF2S3, EMP1, ENPEP, ENPP1, ENPP2, EXT1, EZR, F2RL1, FABP4, FLG,
FOLR1, FST, FTH1, GAB2, GADD45A, GADD45B, GCNT3, GLS, GNG11, GOLT1B, GREM1, HMGCS2, HMOX1, HSD17B2, HSP90AA1, HSPA1A, HSPA2, HSPA6, HSPB1, HSPB8, HTATIP2, IER5, IFI27, IFI6, IFIT1,
IFIT3, IL18, IL6R, INSR, IRF7, ISG15, ISG20, ITGAV, KLF4, KLF6, KLHL24, KLK10, KLK5, KLK7, KRAS, KRT14, KRT7, KRT8, L1CAM, LGALS4, LRP2, LRRC1, LXN, LY96, MAFF,
MALL, MAN2A1, MAP1LC3B, MAP7, MAP7D1, MAPK6, MBP, MFAP5, MGLL, MORC4, MRPL18, MTCL1, MVP, MYO1B, MYO6, MYOF, MYRF, NNMT, NPC1, NPR3, NPY1R, NRCAM, OLFML2A, PAPSS2, PARP12,
PAWR, PCK1, PDZK1, PEG10, PERP, PHACTR2, PKP2, PLA2G4C, PLAAT3, PLIN2, PLK2, PLS3, PLXND1, PMAIP1, POLD4, PON3, PPP1R15A, PRSS23, PTP4A1, PTX3, PXDC1, RAB32, RALA, RAP1GAP2, RASGRP3,
RBM47, RBP4, REXO2, RFTN1, RHOD, RHOF, RND3, RPS27L, RRAGC, RRAGD, SCGB1D2, SCGB2A1, SCGB2A2, SCGN, SERPINB1, SERPINB2, SERPING1, SGCE, SGK1, SKAP2, SLC17A3, SLC31A2, SLC38A1, SLC38A2, SLCO3A1,
SLCO4A1, SMC1A, SMPDL3A, SMURF2, SOX9, SPINK1, SPINK2, SQSTM1, STAT1, STC2, STX3, STX7, SULT1C2, SUPV3L1, SWAP70, TENT5A, TFEC, TFRC, THBS1, TIMM22, TIMP2, TIPARP, TM4SF1, TM4SF4, TNFRSF11B,
TNFRSF12A, TPD52, TPD52L1, TSC22D2, TUFT1, UBE2B, UGT2B28, VCAM1, VNN1, VTN, WSB1, ZNF165, ZNF281, ZNF83, ZNF91
